Organism: Homo sapiens
Source: Enrichr library LINCS L1000 Chem Pert
Set type: genes differentially expressed after treatment with a drug or compound
Resource: https://clue.io/

Up-regulated or higher (46):
BSPRY ADH5 KIAA0753 PSORS1C2 COPZ2 DYNC2LI1 TMEM144 LDB3 EPN2 PTK2B CCL25 STIMATE CDH3 SDHAF3 LRPAP1 EDA RETREG2 COL4A3 ABCC1 PCDH7 ARSD EPOR MELK GAR1 CLN5
PTMA ABR CHST5 DICER1 ZNF586 PHGDH LEPR HSP90B1 POLG2 TFDP2 GDF3 CSHL1 HAX1 RITA1 AK2 PLXDC1 CASP10 DNMT3L SLC22A1 AKR1C2 SNCA

Down-regulated or lower (36):
ADCK2 AKR1B1 AMDHD2 ATP8B4 BAD BCLAF1 BHLHE40 BMP3 BZW1 CA4 CARMIL1 CDH17 CDH2 CPNE3 EED EIF2B3 FAM149B1 GP2 HDAC6 IDH2 ITFG2 KAT7 KHDRBS3 LDAH LIMCH1
MAGEB2 MAU2 NALF2 NRF1 PRAF2 PRY SESN1 SH3BP5 ZNF79 ZNHIT3 ZNHIT6

Gene set: CPC006 SW620 6H-BRD-K41859756-10.0
